Organism: Homo sapiens
Source: Harmonizome dataset Carcinogenome Chemical Perturbation Carcinogenicity Signatures
Set type: small molecule perturbation
Association: gene-small molecule perturbation associations by differential expression of gene following small molecule perturbation
Measurement: gene expression by L1000 assay

Increased expression (1000):
CDPF1, PTPN6, ABCC5, MMP2, H2BC21, TIMP2, UBE2L6, CXCR4, SLC27A3, FUT1, NPDC1, CDC45, HEBP1, H2BC12, FOS, MSRA, GHR, ITFG1, PTK2B, GAA, GPC1, DNMT3A, IFNAR1, SOCS2, GADD45A,
TCEA2, CSK, RFNG, CIAO3, PLP2, IL1B, SOX2, MCOLN1, PRR15L, RTL8A, CTSL, DYRK3, TSC22D3, TMEM109, PRCP, GADD45B, MUC1, CAPN1, TESK1, CCNA1, PPP1R13B, IGFBP3, PMAIP1, TSEN2, SH3BP5,
PRKX, STK10, MLLT11, SHB, CYP26A1, SBDS, TENT4A, CTSD, LYN, TGFB3, TRAPPC6A, ATP11B, DECR1, FAM246A, UNC13A, ZNF362, PIK3CA, LPAR2, RAB11FIP1, TMEM212, KLHL1, EDN1, SCD5, H1-2, ARL4C,
FAABTP, POLH, UBQLN2, PTMS, SMIM40, PLA2G4A, PLCH2, ABHD4, ADAMTSL2, CEBPD, DBF4B, FGFR2, RBM41, VSX1, H1-5, MAMLD1, ARHGAP8, XPNPEP3, DYNLT3, CPSF4, SLC28A1, EMC10, GFOD1, MOCS1, BZW2,
DHRS3, TBX6, IQGAP1, ARHGEF16, PACSIN1, TLR3, H2BC9, AOC1, SSBP2, DDX42, IL10RB, DAGLA, FAIM, PRKAG2, UST, ECHDC3, HTRA1, ZNF589, NOTCH1, DUSP4, NGRN, SCIN, BUB1B, LMAN1L, PLXNB2,
XRCC2, LSR, DNAJC17, SDK2, ZFP36, TBXA2R, NOL3, PTCD2, CACNA2D1, CEMP1, FLT4, VRTN, TERT, ATP6V1B1, CRTAP, HPSE, HUNK, LGMN, H2AJ, CD9, CYP2A6, CHRNA10, FSCN2, NMU, SLC16A2,
LPAR3, PEX2, CNPY4, AMELY, ACKR3, TBX5, ST7L, H2BC14, MMP24OS, NXPH3, KIAA1614, GABRD, CRYZL1, ABLIM3, ZKSCAN4, LRP10, TREM1, HLX, ADAMTS13, H2BC3, CCRL2, EXD3, KIRREL1, GUCY2D, CYB561,
GRN, PHAF1, ANGPTL2, SPI1, ZNF467, CPNE7, CATSPERH, ARMCX4, FRMD4A, HCK, TMEM35A, ECM1, CDH22, SGCB, PTGS2, NFKBIL1, SEC14L4, SPTBN2, DCUN1D2, RAMP2, RTL10, PTPRK, UCP1, ADGRF1, CYP4B1,
PRAMEF10, LCN2, BDKRB2, PTPRU, GNL1, H2AC19, FZD1, NNAT, BPHL, ST3GAL5, RANBP17, KRT32, CRX, SLC18A3, CRMP1, ADAM9, CAB39L, ZFR2, KIF26B, UNC93B1, CDK3, KCNAB3, HAO2, PDE9A, RGL4,
UPB1, ZNF500, LOC122526780, ADGRG1, SLC4A8, CAMK1D, OPRD1, CRELD2, LINS1, KCNJ14, GPR50, EPAS1, TLX1, HOXD9, SIX3, H1-4, CD1D, ABCG4, RTN2, ADGRD2, TMSB4Y, H2BC5, BLNK, PROZ, EPHB2,
HSFX2, FSTL4, GNAT1, ELAC1, RIPK4, ZNF74, MORN1, SLC4A5, KCNJ5, HOXB3, GNAT2, DLK2, ATG16L1, SLC2A11, EYA1, AMN, CHRNG, TRIM46, MCCC1, LRRK1, SAMD14, NOPCHAP1, FUT5, ADRA2C, CYP4A11,
FGF23, SPTLC3, CD200R1, CPLX3, ALG12, CHN1, VEZT, BHMT, GBX2, IMPG2, MBTD1, REL, L2HGDH, DCAF4, PROP1, RIPPLY2-CYB5R4, ANGPTL3, TREH, CDK5R1, DGKA, TP53I11, SPIDR, C5AR2, SORBS3, GRAMD1C,
BDKRB1, CABP2, ADIRF, OPN1MW3, PLXNA3, JRK, REM1, SMAD6, ACE, INSRR, CNTFR, DCAF13, TP53I3, H2AC7, TEP1, FAM234B, PTPRS, EPS8L1, CLCN1, TEX13A, MAPK8IP2, CCL2, VAV1, CKMT1A, GPRC5D,
P4HA2, KIR3DL1, LGI2, IL36R, TNFRSF11A, TMEM40, SORBS1, SPATA7, CEBPE, ZNF623, PCLO, NKAIN1, TREM2, GHRH, CHRND, SULF1, USP53, ZSCAN9, DSE, CRLF2, EFR3B, IPO13, H2BC4, COPZ2, PCDHA9,
UGT1A8, ZDHHC11B, SDC3, KCNJ2, NKX6-1, THSD4, RBKS, CHST4, ATG10, CD5L, SNX7, RGCC, PRRG4, SEPTIN5, PKD1, P2RX4, CTNND1, TRAP1, TMEM120B, RTL8C, TYROBP, CISH, WLS, GJA8, TNFRSF13B,
GDF2, DHRS7, OPRK1, KIFBP, SLC16A8, SLC15A3, LINC02854, TSPAN15, ADRA2B, TSPAN3, SNCG, NBEA, TPBG, DDR1, KCNK10, WNT7B, EPN2, NR1H2, FLT1, PSG2, MAPK11, OXCT1, ONECUT1, PNMA3, NEUROG1,
LRPAP1, CAV2, KLF7, NHLH1, CDX4, SLC22A14, KANK3, STARD8, GPR87, YIPF4, COL4A1, KCNIP2, CIRSR, DFFA, CSF3, GNAI1, RPGRIP1, ZSCAN26, SSTR3, SUPV3L1, SARM1, VWA7, MAPK8IP3, MMP24, BCAT2,
HAAO, PIGF, SFRP5, MTHFR, SLC34A1, AMOTL2, UFD1, S100A14, FGF5, MAN1A2, MANBA, CHAC1, IFT22, IFT38, HROB, SACK1E, TNNT1, CRABP2, NFATC4, TULP1, SH2D3A, SCPEP1, DPYS, HOXB1, PLD2,
SRPK3, FABP6, MUC3B, FBXW10B, CDC42EP3, MACO1, YPEL5, CACNB3, ETS1, TCIRG1, TFAP2A, PSG11, MTERF4, IKZF4, NHLRC2, RETN, ALDH7A1, DGCR6L, GABRE, CXXC4, DTX2, PDE11A, PHF13, AP3M2, TSPAN12,
CRYBG2, FCRLB, AP3B2, KCNC4, NDUFAF5, EDN2, GSTT4, ICAM5, RBPJL, NGB, THAP10, ADH7, MAGI2, PODNL1, ZBP1, RBMS2, GPR27, MASP1, PTCRA, NSDHL, PALM, BAD, CRIP2, SNX13, GRAPL,
BCL9, PKMYT1, CNTNAP3B, SLC6A3, PGAP4, KCNS3, GRM8, NEUROG3, EID1, KRT3, WASHC5, NEU2, PTPN14, SEMA3E, TAS2R4, LDOC1, PLPPR4, NKX2-8, BARX1, MILR1, GPR162, FETUB, PDE5A, HMX1, CELSR1,
SEMA3F, HTR6, NAT8, CETN1, FRMD4B, RIN1, ZNF219, MEIS2, TRIM2, CATSPER2, DMPK, RPS6KA2, CBR3, BACE2, ZNF440, TRIM13, BLCAP, DNASE1L1, SSTR4, TRIM45, ERMAP, TMEM50A, ARSD, ULK1, F11R,
SH2B2, FIS1, KHDC4, PFKFB3, TAF1C, NVL, AHSP, ZNF154, KRT81, HTR1E, SIGLEC6, CACNA1S, PYDC1, TCN2, DNAAF8, SLC1A7, H2AC6, MAPK12, DCAKD, GPR45, CHRNE, ROGDI, SPTBN4, ACADL, SRI,
VENTX, COL4A3, GPR65, SLC52A1, RHBDF1, GRB7, COLEC10, FRAS1, MYCL, PRDM9, TBX1, SPIN2A, OR7C1, PSG9, FCGR2B, NAB2, PLAAT2, HPCAL1, CYSLTR1, CLDN17, PCK1, KIAA0319, SLC5A2, JAG2, MAFK,
TRO, NMUR1, RARG, MRPL33, PRDM12, IFT54, FGD1, CNGB3, RPL39L, PCYOX1, BRINP1, PSPN, NUCB1, ZNF248, ANKRD46, TMEM63A, CASP10, SLC22A6, FSHB, NHLH2, MYCN, CHPF, FAT4, SRD5A2, WDR5B,
PSG5, ALX4, RHCE, PSG7, RAB3IL1, SREK1IP1, RNF122, SDC1, NIPAL3, DNAJB5, PRSS16, RCBTB2, NCF1, LRAT, ZC3H7A, APOBR, MYBPH, PSORS1C1, EPX, PLPPR3, CD300A, DPYSL4, GPR161, TJP3, MYO15A,
IQCC, NR5A1, GPR137B, MOB3B, TOP6BL, GBA3, ANO2, EMILIN2, H2BC6, DPYSL3, PEDS1, FGD2, NCF2, IFNA6, HSPB3, ZNF75D, NPHS1, DUOX1, FAM110D, FBXL12, MID2, ISYNA1, ARID3B, RAI14, F8,
NCAPH2, ALX3, ACVRL1, DAPP1, PCDHA2, ABCG1, FGFR4, HOXA2, FKBP6, LOXL2, ZNF514, ZBTB3, CDKL3, IFT140, H4C15, MN1, VN1R1, EMP1, ROBO3, HTR1A, HTR5A, PRKACG, G6PC2, LY6G6C, KITLG,
NFKBIE, ZNF816, GPR18, CYP2A13, TRHR, ITM2C, MEST, CSNK1E, PRSS22, TFDP2, FBXL18, TOP3B, TACR2, ST18, CYP4F11, AGER, H2AC11, ERVMER34-1, OSGIN1, PPFIA3, HCN4, CYP39A1, RFX3, LPXN, ZNF35,
ECM2, ALDOB, HTR3B, ACAD10, ECH1, IL13RA1, GRTP1, SYNPO, CPQ, DKK3, KRT9, BIRC7, PLGLB2, KCNAB1, RAI2, ANXA9, TRHDE, CLIC5, IHH, HFE, GNS, TP73, IFT27, SALL2, ITGA5,
PGAP1, AMH, NR1I3, TFDP3, OTUB2, FOXF1, TASL, PSME3IP1, SCN4A, MRC2, ELAVL3, MAGEH1, RND3, ZBTB48, MMRN2, PTPRF, PLXNA1, MTMR1, HSD11B2, SCNN1A, TMEM156, TWIST1, FOXH1, CNPY3, NMRK1,
PTK2, SLC17A4, HRK, PRX, KLK8, H1-3, PLEKHG5, RNLS, TRNAU1AP, SPAG8, KRT4, WNT8B, SHC1, LOC124900193, CLDN14, COL21A1, PCSK6, AGRP, MYOZ3, GAL3ST1, SEMA4F, NDUFB5, HSF4, DCC, GTF2F2,
CA4, SCN1B, KIAA0408, NPTX2, IGFBP5, SLC6A8, PRMT8, RBM8A, CDK5, RAB40A, CYP2A7, PCDHGA9, MAP6D1, CROT, PCDHGA8, TSPAN9, TDRD3, ITFG2, ZNF322, TRIM11, CSRP2, PRR7, EYA3, STEEP1, DMWD,
CUBN, PATJ, VAX2, H3C7, EPB41L5, CC2D1A, NRDE2, DENND1B, GABRG3, SLC6A7, VPS33B, CYP2E1, TMEM254, PTPRC, GPR85, ADAP2, IL15RA, VTCN1, GAD1, A4GALT, PRRG2, SCRN3, SCT, HEXA, FN3K,
LRCH1, CDKL5, EVI2B, DLX6, COQ8B, CNTN2, CRYGC, CUX2, GSTA1, NT5E, FOXO3, MKNK1, HAGH, OPLAH, INA, SLC16A4, SEMA6B, EXTL3, SHC3, MSR1, ABHD6, HSPB1, EXO5, ZDHHC13, PTP4A3,
YWHAZ, FCHO1, IL10RA, SNAP29, SSTR5, CGB8, GAST, CAPN11, ZNF611, MSH3, H2BC15, RGS17, SLC26A1, PRDM1, MICAL1, SLC6A11, ZC4H2, ZNF12, RHBDL1, KDR, MEGF6, DIPK1A, POM121, KCNB2, EPHX1,
NOTCH4, ZIC4, SYBU, INPP1, IVNS1ABP, PCDHGA11, CDHR5, AVPR2, ADGRL1, SFTPB, OR2C1, CYP17A1, ASMT, TMEM35B, ALOX15B, TRAPPC14, CD52, LRRC49, GAS6, LOC107987479, DCX, CELF3, PBLD, JCAD, CRNN,
HAO1, OSER1, N4BP3, GEMIN8, ITGAE, TBX4, LOC124903372, GALR2, EFNB3, HIF3A, HYAL4, GP9, GPRASP1, FFAR3, GOLGA8F, DDB2, CALHM2, KRT12, SLC5A4, PAFAH2, KCNK3, GDI1, KCNMB3, POU3F4, THEMIS2,
CACNA1C, HOXB5, MECP2, HPCA, SPEG, SEC22A, PI4KA, NTAN1, PLOD3, ARMCX5-GPRASP2, SLC22A8, C8G, PAX3, ARHGAP25, HMG20A, BCL2L10, ZNG1A, SOX1, TCF15, SYNJ2BP, E4F1, HERC6, SELENBP1, PRLH, PPP1R17,
GRIN2C, RDH16, MCOLN3, COXFA4, IRGC, ZIM3, TMEM204, PCDH12, MICA, CCN5, MYH14, ADAM30, GPR32, FRMPD1, GATAD1, STARD5, SLC35A3, IDH2, DGKH, FZD6, SOX18, EFCAB14, EVX1, HEYL, NHERF2

Decreased expression (763):
MRPS2, THAP11, MYC, PSMG1, TIMM9, ARFIP2, LBR, TCERG1, CDC20, UBE3C, MELK, PUF60, CEBPA, DNM1L, PPP2R3C, CLTC, SLC35F2, CCDC86, ETFB, MRPL12, CASC3, NFKBIA, TATDN2, SACM1L, PLK1,
C2CD5, CCNA2, GNAS, TLCD3A, GLOD4, MAP3K4, TRAPPC3, SLC7A5, HERPUD1, CDK7, LOC124907782, SUV39H1, AARS1, BCL7B, SLC25A13, KEAP1, ICAM3, PYCR1, USP1, TXLNA, PIK3R4, NCK1, NUP85, TOP2A, ZDHHC6,
CASP3, ZW10, PLEKHJ1, DCK, RNF220, STUB1, ENOPH1, WDR82, GTF2E2, MAPK1IP1L, HMGCS1, ABCE1, GNA11, GALE, TMEM11, SCAND1, BLVRA, KIF14, CLPX, HEATR1, ASCC3, ABL1, RBM14-RBM4, ANKRD10, SUZ12,
TXNRD1, DHX29, PGAM4, MYLK, INTS3, FHL2, JMJD6, AKAP8, KLHL21, POLR2I, SEC16A, LASP1, NUP62, EIF4H, G3BP1, NOLC1, RRP12, CDK1, TOMM70, CAPN7, UGDH, SLC2A6, NAP1L4, FRAT2, SSUH2,
RPL36AL, YARS1, ANXA7, ABCF3, ZBTB35, GOLPH3, ELAVL1, ST6GALNAC2, MGA, TIMM13, NRIP1, TM9SF3, NELFB, ZMIZ1, SKIC2, PDF, RTRAF, FASTKD5, PIP4K2B, LRRC59, C5, USP22, TCTN1, TRAPPC4, YKT6,
TBC1D4, RHOT1, LPGAT1, FAM216A, IFRD2, IDE, CHEK2, ALDH18A1, VAPA, NARS1, IBTK, CCT3, RGS2, PRMT3, ZPR1, COPB1, BNIP3, MAPK6, AFG3L2, BLMH, IARS2, ERBB2, TACC3, PUM1, DBF4,
HMGA2, TUBG1, DSG2, RNMT, PTBP1, POLE2, KRT10, NOC3L, CHMP4B, EMC8, NLRP2B, IST1, PMPCA, LTF, TLE1, RABGEF1, PPP1R8, DDX10, PSMG2, DEPDC1, BDH1, UCHL5, MPZL1, RIOX1, KIF13B,
TUBB4B, FAM222B, UTP18, SQSTM1, EAPP, AGMAT, CHEK1, ATF5, MNAT1, CNOT7, RPP30, PRPF19, DNAAF2, POLR3E, SNX6, COG2, SCAF8, SRP54, DLGAP5, BUD23, RPS6KC1, ANKRD17, CHERP, VPS4B, SRMS,
AHSA1, PEBP1, RRP1B, EIF4EBP1, IPO7, GEMIN4, GTF2A2, GTPBP6, DNAJB1, PCM1, RFC2, TIPIN, UAP1, CCT7, IQGAP2, EDC4, NUDC, BCLAF1, CHI3L2, NUS1, VTA1, MICALL1, ADAM10, SAC3D1, DDX19A,
GEMIN2, CBFB, NUP98, MARCKSL1, ATP1B1, NENF, FYN, PUM2, CARMIL1, ASF1A, LRRC47, EEIG1, TRIM28, ZNF207, ENDOG, ASF1B, SLC39A4, PFDN2, STAMBP, CYTH1, KARS1, SNF8, PDS5A, NPLOC4, ZNF143,
EPB41L2, ANKRD40, FAM193A, MRM3, CENPN, KLHDC4, REXO4, SERBP1, HNRNPA2B1, PAIP1, FKBP11, RCC1L, XPO1, DDX54, MACF1, CCNB2, AP1AR, EBNA1BP2, WDR1, GMDS, TPX2, CSTF3, WDR7, MSL1, DHRS2,
PTS, PRUNE1, CEBPG, KLHDC2, CLTA, DDX28, CDK2AP2, CDC6, PLCXD1, ZWILCH, LTN1, PPP2R2A, NAE1, NEK2, NPC1, ZNF146, GRPEL1, ANP32E, CDK6, CDC25B, SLC17A9, DIMT1, DCPS, COASY, TFB1M,
GRSF1, TXNDC9, DUS1L, ADAR, MKRN2, PSMD3, URM1, CENPT, VGLL4, MID1IP1, TRAPPC8, MAEA, UBP1, RPS6KA3, NSMF, FARSA, UTP20, PCNA, MRPS17, SHCBP1, NPR2, GPX4, RAB22A, SETD1B, CCT5,
DYNLL1, AACS, MRPS30, TUFM, DHRS11, PSMC4, CKAP5, GRWD1, RNF4, SLC43A1, GALK1, DAZAP1, WDR18, RBBP4, NISCH, ODAM, SEH1L, SF3A1, MRPL23, NCAPH, BAG2, MAP2K4, WDR12, TFB2M, BRD3,
YRDC, RPL36, CDC123, SPAG4, SHOC2, CMC2, HNRNPR, ILK, VPS4A, MAT2A, AKAP10, PCYT2, UCK2, LDHA, ACBD3, RASSF1, EDF1, RPS26, ASPSCR1, LPP, USP14, MRPL17, ETNK1, PAFAH1B3, SF3A2,
PSMB10, KIN, SPTAN1, TUBA1B, IGF2BP2, DNAJB2, CCP110, MOGAT2, LARS2, ZNF518A, TRAK2, PPM1H, YTHDF1, MRPS7, TRPC4AP, PSAT1, PPP1CA, TGFBR3, INTS13, ISOC1, MEX3C, ENTPD6, RIC8A, TUBB4A, ARCN1,
ANAPC1, SLC25A46, PTPN12, PRRC1, CDKN3, U2SURP, YTHDF2, NDUFS2, URGCP, SDAD1, TARS1, CHMP1A, LOC128031832, ZBTB11, ZBTB24, TTC27, ACOT9, FAT1, DHX15, SBNO1, CTCF, PRDX1, FBL, HAUS3, RSAD1,
NARS2, EPS15, TWF2, WAPL, CEP76, UGT2B28, MRPS16, CRLF3, PLS1, HNRNPF, SMIM10L1, DLAT, AATF, UBE2S, SIAH2, MAPK13, IMPDH2, KIF11, EIF3B, ODF2, SUB1, GMPPA, UBA2, UTP3, ADO,
RDH11, MAP7, RBM42, MMS19, R3HCC1, SEC23A, ASNS, PDCD5, SMC5, KPNA2, MBNL3, PTP4A2, RTCB, NUP43, GAR1, HNRNPU, UTP11, ZBTB25, TPM1, NFIL3, S100PBP, POLR3D, KANSL1, TFE3, MEN1,
MIS18A, PPP1CC, SEC23IP, PSMD8, CNDP2, SLC2A8, TIMM10B, GNL3, SSNA1, RBBP7, STX17, MFHAS1, ASPM, ARL6IP1, MBIP, CCT4, ATP7B, RPS15A, COMMD1, UBR7, MALT1, ARPP19, TMOD3, QDPR, RCOR1,
LSM14A, RELB, IMPA1, ALG6, ARID4B, SNU13, DEK, CARM1, HMGCR, TBC1D3G, HDAC2, SEPTIN9, MTO1, CHUK, ARHGAP19, PSME3, TAGLN, TBC1D10C, TSLIG3A, RPS13, HAS2, POLDIP2, CLUH, PUS7, IGFBP1,
RNF126, SLF2, CYP24A1, SPPL2A, IPCEF1, RUVBL2, ASXL1, FPGS, AXIN1, CWC25, TEFM, GOLGA3, RFX7, ZNF106, TOP2B, CHPT1, SPINK2, ATAD2, GCNT3, SMYD5, EIF4ENIF1, TUBA1C, PIP5K1B, PRPSAP1, NANS,
NCK2, VPS51, TMEM147, LSM6, DCP2, GSTM5, EML4, FAM168B, NUDCD3, RPAP1, ARPC5L, USO1, PRPF38B, URB2, RAB5A, NELFA, TMEM267, HEATR3, TNFRSF21, MAGEA1, SAV1, TSPYL1, BICD2, CTR9, COG4,
FXN, LGR5, SRRD, CHRNA5, EXOSC9, GSTM2, GABPB1, EPRS1, VCP, RPL32, COA3, TBCB, YTHDF3, UBE2K, UQCR10, MRGBP, ZBED1, RPL23A, LGALSL, ITPRID2, GFPT1, JPT1, FDFT1, CCNB1, HMOX1,
MAGEA12, DLST, UQCRC1, RPL7A, SEC61B, PTCD3, SERPIND1, LMNB1, ERH, PEPD, SLC19A2, FKBP3, ATF4, SMAP1, SIRT3, PDCD6IP, GCFC2, DNAJC2, TAF15, ARF1, ANAPC5, PPRC1, CTPS1, NOP16, SLIRP,
SS18L2, SEPHS2, IL32, MRPL16, NDUFS5, ATMIN, WDR59, CLIC4, RAB8A, YLPM1, NR2E1, NGLY1, RPS29, CCNO, PFAS, MRPL18, TTC4, MRPL24, RPL41, JTB, KCTD11, MRPL3, GCH1, TCN1, MEX3D,
NAA15, RANGAP1, FOXK2, RPL18A, BAZ1A, ABHD17B, CENPA, S100P, ZNF593, PSMD11, MEMO1, NCBP3, PTEN, DKK1, SLK, SMG5, FTSJ1, GRIA2, RPS15, COL9A3, THUMPD1, RETREG3, CKS2, PRSS2, LRBA,
TMEM185B, ZNF281, CHTOP, PLIN3, TENT5C, RPP40, NUTF2, LOC100533997, CTDNEP1, XPO6, RPS18, IDI1, PMP2, NIP7, RBM39, PSMD7, LIPG, NIPBL, SRSF9, BANP, GGNBP2, RMI1, APOH, PGM1, CSE1L,
SNAPC1, VSIG2, SOAT2, PNKP, C1S, PSMC6, EMC6, CEP55, NRBF2, PREB, SLC30A10, CARS1, GUF1, PHF10, XPNPEP1, PTBP3, AAR2, MSH6, NOL8, MRPS35, PCID2, SYNGR3, PTGDS, POM121C, PARN,
PROM1, RNPS1, SYPL1, SEC61A1, PPIA, MED24, PSMB3, DDX39A, ZC3H14, LYSET, NOL11, SLC25A38, GADD45GIP1, IMPA2, YWHAH, PCDH9, RBM15, VAPB, PIH1D1, VPS26A, NDUFC1, CHMP7, SULT2A1, SELL, IARS1,
MAGEA2B, ATP5IF1, PFKP, NMT1, MAP3K1, CHKA, LAMTOR3, ATP5MC1, GMFB, SMC3, LARP4, DYNC1LI1, MAP2K2

Gene list: CRCGN013_HEPG2_24H:C21
mitoxantrone 5.0 um perturbation at 24 h in HEPG2 (Carcinogenome)
